# Darinaparsin_NCI-H1573

Organism: Homo sapiens
Source: Harmonizome dataset Tahoe Therapeutics Tahoe 100M Perturbation Atlas
Set type: drug perturbation
Association: gene-drug perturbation associations by differential expression of gene following drug perturbation
Measurement: gene expression by RNA-seq

Darinaparsin perturbation in NCI-H1573 cell line (Tahoe Therapeutics)

Increased expression (100):
LAMC2, SLTM, LAMA4, ELL2, NSUN6, CXCL8, SEMA3C, TOP1, DSCAM, STAT1, VCL, LMO7, NAMPT, MYH9, NABP1, AREG, DOCK5, OSMR, ITGA2, FZR1, GRAMD1B, PTGS2, AGO2, CYP24A1, STC1,
PDLIM5, RABGEF1, BMP6, LAMB3, ITGB1, KIAA1217, PM20D1, DDX5, PLEC, RTN4, PITPNC1, MCL1, EXT1, NR4A3, TBC1D22A, UBR1, SYAP1, BLZF1, SAMD4A, ATP2B1, PPP1R15A, NR3C1, TMTC2, ACSL3, PARP14,
DOCK1, PLAUR, RBBP6, MYO1E, DCUN1D3, NPC1, NFE2L2, EXOC6B, SP100, SENP5, BMAL2, CTNND1, DAPP1, HOMER1, ARL5B, TJP1, ST14, GPATCH2L, SRGAP1, BCAR3, CES1, FAT1, NR4A1, MGST1, TPT1,
RAP2B, SIK3, EFNA5, TUFT1, JAK1, RFFL, VPS13B, TLE4, OXSR1, NFKB1, SPAG9, SIPA1L1, IFI6, HIBCH, RUNX1, MYO1B, SPRED2, TNFAIP8, SEPTIN10, GM2A, ERRFI1, GPAT3, PTPRD, TIAM1, SMYD3

Decreased expression (100):
- GAPDH (glyceraldehyde-3-phosphate dehydrogenase)
- ERO1A (endoplasmic reticulum oxidoreductase 1 alpha)
- NDRG1 (N-myc downstream regulated 1)
- EGFR (epidermal growth factor receptor)
- FAM13A (family with sequence similarity 13 member A)
- PKM (pyruvate kinase M1/2)
- HSP90B1 (heat shock protein 90 beta family member 1)
- P4HA1 (prolyl 4-hydroxylase subunit alpha 1)
- FTH1 (ferritin heavy chain 1)
- TMSB10 (thymosin beta 10)
- IGFBP3 (insulin like growth factor binding protein 3)
- P4HB (prolyl 4-hydroxylase subunit beta)
- PTPRM (protein tyrosine phosphatase receptor type M)
- S100A10 (S100 calcium binding protein A10)
- PTMA (prothymosin alpha)
- CAV1 (caveolin 1)
- ZMYND8 (zinc finger MYND-type containing 8)
- FNDC3B (fibronectin type III domain containing 3B)
- PDE8A (phosphodiesterase 8A)
- CEACAM6 (CEA cell adhesion molecule 6)
- GCLC (glutamate-cysteine ligase catalytic subunit)
- KRT7 (keratin 7)
- SEC31A (SEC31 homolog A, COPII component)
- PABPC1 (poly(A) binding protein cytoplasmic 1)
- TMEM165 (transmembrane protein 165)
- CST3 (cystatin C)
- LDHA (lactate dehydrogenase A)
- HDLBP (high density lipoprotein binding protein)
- CAV2 (caveolin 2)
- KCMF1 (potassium channel modulatory factor 1)
- GBE1 (1,4-alpha-glucan branching enzyme 1)
- ACTG1 (actin gamma 1)
- KMT2E (lysine methyltransferase 2E (inactive))
- POTEF (POTE ankyrin domain family member F)
- EGR1 (early growth response 1)
- RPL35A (ribosomal protein L35a)
- RBPJ (recombination signal binding protein for immunoglobulin kappa J region)
- TPD52 (tumor protein D52)
- CD55 (CD55 molecule (Cromer blood group))
- RPLP1 (ribosomal protein lateral stalk subunit P1)
- KDM5B (lysine demethylase 5B)
- HMGA1 (high mobility group AT-hook 1)
- SPIRE1 (spire type actin nucleation factor 1)
- DDX17 (DEAD-box helicase 17)
- GNAS (GNAS complex locus)
- SRP54 (signal recognition particle 54)
- SEMA4B (semaphorin 4B)
- ENO1 (enolase 1)
- TANC2 (tetratricopeptide repeat, ankyrin repeat and coiled-coil containing 2)
- NFKBIA (NFKB inhibitor alpha)
- ESYT2 (extended synaptotagmin 2)
- FNIP1 (folliculin interacting protein 1)
- IGFBP5 (insulin like growth factor binding protein 5)
- AGR2 (anterior gradient 2, protein disulphide isomerase family member)
- MARK3 (microtubule affinity regulating kinase 3)
- KDM2A (lysine demethylase 2A)
- GRB10 (growth factor receptor bound protein 10)
- WASF2 (WASP family member 2)
- SLCO4A1 (solute carrier organic anion transporter family member 4A1)
- LRP1B (LDL receptor related protein 1B)
- RPS6 (ribosomal protein S6)
- PDE4D (phosphodiesterase 4D)
- LOC112694756 (uncharaterized LOC112694756)
- VEGFA (vascular endothelial growth factor A)
- ATOSA (atos homolog A)
- LMNA (lamin A/C)
- GOLGB1 (golgin B1)
- S100P (S100 calcium binding protein P)
- PCBP2 (poly(rC) binding protein 2)
- BMP7 (bone morphogenetic protein 7)
- ZNF292 (zinc finger protein 292)
- RAB1A (RAB1A, member RAS oncogene family)
- PER2 (period circadian regulator 2)
- TBC1D8 (TBC1 domain family member 8)
- CDK2AP2 (cyclin dependent kinase 2 associated protein 2)
- CCNY (cyclin Y)
- PTPRJ (protein tyrosine phosphatase receptor type J)
- GOLGA4 (golgin A4)
- MKI67 (marker of proliferation Ki-67)
- MLF1 (myeloid leukemia factor 1)
- GNPDA1 (glucosamine-6-phosphate deaminase 1)
- PDIA3 (protein disulfide isomerase family A member 3)
- CELSR1 (cadherin EGF LAG seven-pass G-type receptor 1)
- CCND1 (cyclin D1)
- MED13L (mediator complex subunit 13L)
- HSP90AA1 (heat shock protein 90 alpha family class A member 1)
- MAP3K20 (mitogen-activated protein kinase kinase kinase 20)
- KRT18 (keratin 18)
- PLOD2 (procollagen-lysine,2-oxoglutarate 5-dioxygenase 2)
- RBM39 (RNA binding motif protein 39)
- TTC3 (tetratricopeptide repeat domain 3)
- FHIP1A (FHF complex subunit HOOK interacting protein 1A)
- ANXA2 (annexin A2)
- MAP3K5 (mitogen-activated protein kinase kinase kinase 5)
- HERC4 (HECT and RLD domain containing E3 ubiquitin protein ligase 4)
- S100A6 (S100 calcium binding protein A6)
- PTEN (phosphatase and tensin homolog)
- CUX1 (cut like homeobox 1)
- FOS (Fos proto-oncogene, AP-1 transcription factor subunit)
- ARF4 (ARF GTPase 4)
